Bcl11b (DataSet_11_226)
Mus musculus, KnockTF

Method: differential expression after knockdown or knockout of a transcription factor or cofactor; direction is not given

Most changed genes, in the source's order (200):
Xist, Reg1, Kera, Dpt, Il1rn, Ada, Rhox4b, Il1r2, Ptgds, Chodl, Myl2, Cyp2f2, Itih2, Comp, Fgl2, Gpr155, Nap1l5, Crlf1, Syt13, Mfap4, Lgr5, C3, Adh7, Xdh, Tdo2,
Scg2, Bcl11b, Hpgd, Kng1, Ms4a4d, Serpina3c, Asb4, Col2a1, Prom1, Six1, Ramp3, Ctsk, Cyp26b1, Lum, Loxl3, Slc16a7, Sptssb, Chrdl1, Lpl, Egfl6, Foxd1, F5, Abi3bp, Alx1, Eya2,
Igfbp3, Dner, Dlx5, Gsta3, Cited1, Stbd1, Il6, Myl9, Erdr1x, Sybu, Mrc1, Ms4a6c, Htra4, Foxc2, Ccl7, Rgs4, Nppa, Adh1, Bmp5, Aqp5, Gfra1, Foxc1, Npy2r, Icam1, Dhrs3,
Aard, Adamts2, Slc6a15, Ms4a6b, Il1rl1, Lsamp, Saa3, Mmp13, Sncg, Sema5a, Tnfsf11, Sod3, Tril, Pappa2, Rarres1, Dcn, Dlk1, Hapln1, Cbr2, Cpz, Tenm4, Mmp3, Sostdc1, Angptl4, Grem2,
Rab39b, Calml4, Ptger3, Pdlim4, Tyrobp, Lyz2, Npy, Zic3, Megf10, Ddx3y, C1qc, Hmgcs2, Lxn, Cacna2d3, Adamtsl3, Trh, Hmx1, Fah, Cpxm2, Trim63, Apoe, C1qa, Kank4, Ankrd29, Ca13,
Col8a1, Syndig1, Prl8a8, Nr2f1, Kazald1, Hp, Fabp7, Fblim1, Uncx, Pdlim2, Pde5a, Six4, Cnn2, Hecw2, Spp1, Tagln, Ppp1r3d, C2, Tmem121, Aoc3, Il31ra, Pdk4, Ctxnd1, Adam33, C1qb,
Slc7a3, Gsc, Ifit3, Actc1, Tnfrsf11b, Col11a1, Mgst2, Foxp1, Abcb1a, Bdh1, Ddit4l, Zfp386, Myl3, Zdhhc14, Ifi30, Cfh, Irx2, Lcp1, Tgfb3, B3gnt5, Mpeg1, 1500009L16Rik, Mndal, Dmkn, Shisa4,
Cnr1, Mfap2, Sytl2, Gng4, Pxdc1, Tram1l1, Lrrn4cl, Col9a1, Arhgef19, Tnxb, Hs6st2, Trhde, Avpr1a, Cdh2, Dkk2, Clec4d, Ebf2, Smoc1, Cstad, Tmem170b, Dcxr, Slc25a24, Itgb2, Cacna1b, Cpm
